Set: CRCGN015_MCF10A.TP53.M_24H:F24
Species: Homo sapiens
Database: Harmonizome dataset Carcinogenome Chemical Perturbation Carcinogenicity Signatures
Description: 1h-1,2,3-benzotriazole 11.2 um perturbation at 24 h in MCF10A.TP53.M (Carcinogenome)
Set type: small molecule perturbation
Association: gene-small molecule perturbation associations by differential expression of gene following small molecule perturbation
Measurement: gene expression by L1000 assay

Increased expression (84):
GATA3, EPHB2, HSD17B11, STAT3, MCOLN1, GNA15, CSK, RARS1, PLEKHJ1, SLIT2, PMVK, MECR, MKNK1, BEX3, PSMC5, GDF2, TOMM40, CSNK1A1, BBC3, BRD9, DOHH, CASP7, KIFC3, YARS1, MANEA,
WDR41, RINT1, TCEAL9, ALS2CL, LIMA1, CIRBP, KIF1B, STAP2, CRADD, RRP12, B4GALT2, A4GALT, FPGT, PECR, ALX1, RMND5B, COLGALT1, DUX4, MRPS2, ERI3, SNAPC2, SLC75A1, LYRM1, MRTO4, HEBP1,
AGPAT2, U2AF2, LYPD1, GTF2IRD1, DHX16, HRAS, ELP4, DNAJC24, SZRD1, WNT10B, AAMP, ZNF747, ALKBH4, ASH2L, BCAP29, FUS, LRBA, SETD1B, MACROH2A2, SRP54, DCTPP1, ISOC2, NOSIP, THAP11, LYPD3,
MTG1, INPPL1, ADIPOR2, CHMP1A, FPGS, MRTFB, CCDC47, ARHGDIA, SENP2

Decreased expression (102):
- LSM5 (LSM5 homolog, U6 small nuclear RNA and mRNA degradation associated)
- NLRP4 (NLR family pyrin domain containing 4)
- NGRN (neugrin, neurite outgrowth associated)
- ACAA1 (acetyl-CoA acyltransferase 1)
- CRTAP (cartilage associated protein)
- MAP4K4 (mitogen-activated protein kinase kinase kinase kinase 4)
- TUBA4A (tubulin alpha 4a)
- ATP5F1E (ATP synthase F1 subunit epsilon)
- ACOT9 (acyl-CoA thioesterase 9)
- SEC61G (SEC61 translocon subunit gamma)
- MRPS17 (mitochondrial ribosomal protein S17)
- TSPAN3 (tetraspanin 3)
- CRY2 (cryptochrome circadian regulator 2)
- C1QBP (complement C1q binding protein)
- DUSP14 (dual specificity phosphatase 14)
- KBTBD2 (kelch repeat and BTB domain containing 2)
- SNRPE (small nuclear ribonucleoprotein polypeptide E)
- AVL9 (AVL9 cell migration associated)
- GGCT (gamma-glutamylcyclotransferase)
- CLPX (caseinolytic mitochondrial matrix peptidase chaperone subunit X)
- CFP (complement factor properdin)
- DGKA (diacylglycerol kinase alpha)
- VAMP5 (vesicle associated membrane protein 5)
- EBLN2 (endogenous Bornavirus like nucleoprotein 2)
- COX7C (cytochrome c oxidase subunit 7C)
- USP6NL (USP6 N-terminal like)
- CCT6A (chaperonin containing TCP1 subunit 6A)
- MAN2A2 (mannosidase alpha class 2A member 2)
- VPS8 (VPS8 subunit of CORVET complex)
- NRIP3 (nuclear receptor interacting protein 3)
- F5 (coagulation factor V)
- CYTL1 (cytokine like 1)
- FANCI (FA complementation group I)
- CALML4 (calmodulin like 4)
- LOC107986346 (mitochondrial import receptor subunit TOM7 homolog)
- ZNF510 (zinc finger protein 510)
- CEP192 (centrosomal protein 192)
- IL16 (interleukin 16)
- BCL2L13 (BCL2 like 13)
- BTK (Bruton tyrosine kinase)
- GPRASP1 (G protein-coupled receptor associated sorting protein 1)
- MCTS1 (MCTS1 re-initiation and release factor)
- ATXN7 (ataxin 7)
- EFNA4 (ephrin A4)
- LSM8 (LSM8 homolog, U6 small nuclear RNA associated)
- IFFO1 (intermediate filament family orphan 1)
- REV1 (REV1 DNA directed polymerase)
- TSEN2 (tRNA splicing endonuclease subunit 2)
- ENTPD3 (ectonucleoside triphosphate diphosphohydrolase 3)
- RPS27L (ribosomal protein S27 like)
- RWDD3 (RWD domain containing 3)
- CD200 (CD200 molecule)
- FUT4 (fucosyltransferase 4)
- PRC1 (protein regulator of cytokinesis 1)
- LSM3 (LSM3 homolog, U6 small nuclear RNA and mRNA degradation associated)
- ZC3H7A (zinc finger CCCH-type containing 7A)
- FNDC3B (fibronectin type III domain containing 3B)
- SNRPG (small nuclear ribonucleoprotein polypeptide G)
- VPS33B (VPS33B late endosome and lysosome associated)
- TAX1BP1 (Tax1 binding protein 1)
- FLT3 (fms related receptor tyrosine kinase 3)
- UBE2C (ubiquitin conjugating enzyme E2 C)
- DCLRE1C (DNA cross-link repair 1C)
- ZNRF2 (zinc and ring finger 2)
- HINT1 (histidine triad nucleotide binding protein 1)
- CCN2 (cellular communication network factor 2)
- FES (FES proto-oncogene, tyrosine kinase)
- HSD17B1 (hydroxysteroid 17-beta dehydrogenase 1)
- MANBA (mannosidase beta)
- TP53RK (TP53 regulating kinase)
- SNRPF (small nuclear ribonucleoprotein polypeptide F)
- ATP5PD (ATP synthase peripheral stalk subunit d)
- CHRFAM7A (CHRNA7 (exons 5-10) and FAM7A (exons A-E) fusion)
- MATN2 (matrilin 2)
- HMG20A (high mobility group 20A)
- PPP1R17 (protein phosphatase 1 regulatory subunit 17)
- POPDC2 (popeye domain cAMP effector 2)
- ENTPD4 (ectonucleoside triphosphate diphosphohydrolase 4)
- TBCA (tubulin folding cofactor A)
- FBXW7 (F-box and WD repeat domain containing 7)
- CRYAB (crystallin alpha B)
- FAN1 (FANCD2 and FANCI associated nuclease 1)
- CPT1B (carnitine palmitoyltransferase 1B)
- XPOT (exportin for tRNA)
- NUDT9 (nudix hydrolase 9)
- STX16 (syntaxin 16)
- DYNC1I1 (dynein cytoplasmic 1 intermediate chain 1)
- TGIF1 (TGFB induced factor homeobox 1)
- FCER1G (Fc epsilon receptor Ig)
- DPM1 (dolichyl-phosphate mannosyltransferase subunit 1, catalytic)
- SLC44A1 (solute carrier family 44 member 1)
- LRCH1 (leucine rich repeats and calponin homology domain containing 1)
- DBI (diazepam binding inhibitor, acyl-CoA binding protein)
- CTSH (cathepsin H)
- TBL1XR1 (TBL1X/Y related 1)
- KLHL36 (kelch like family member 36)
- EFS (embryonal Fyn-associated substrate)
- SAP30BP (SAP30 binding protein)
- THEMIS2 (thymocyte selection associated family member 2)
- DOCK2 (dedicator of cytokinesis 2)
- MICAL3 (microtubule associated monooxygenase, calponin and LIM domain containing 3)
- CIDEB (cell death inducing DFFA like effector b)
